Gene list: Cbfb KO mouse GSE19194 sample 2678
Species: Mus musculus
Database: Enrichr library Gene Perturbations from GEO
Study: GSE19194
Set type: genes differentially expressed after knockdown, knockout, mutation or overexpression of the named gene
Resource: http://www.ncbi.nlm.nih.gov/geo/

Up-regulated or higher (447):
2310022B05Rik, 2410002F23Rik, 3110039M20Rik, A330033J07Rik, Aaas, Abi2, Actc1, Adgrb2, Adgrl2, Ago1, Ajuba, Aldoc, Alyref2, Amotl2, Apex1, Aplnr, Apoa1, Apoa2, Arl6, Armcx1, Armcx2, Arxes1, Arxes2, Atp1b2, Atp6v0e2,
Bach2, Basp1, Bckdhb, Bend3, Bex1, Bex2, Bhlhb9, Bmi1, Bod1, C1qbp, Cacnb3, Cadm1, Cadm4, Cadps, Cand2, Ccnd2, Ccne2, Cdh11, Cdh2, Cdk4, Cdkn1c, Cdon, Celsr1, Chchd1, Chd3,
Chsy1, Ckb, Cldn12, Clip3, Cnn3, Cnpy4, Coil, Col2a1, Col3a1, Coq7, Crabp1, Crabp2, Crip2, Crmp1, Cse1l, Ctbp2, Ctnnb1, Ctxn1, Cubn, Cxcl14, D430019H16Rik, Dact1, Dbn1, Dchs1, Dct,
Ddah2, Ddit4, Ddx1, Dhcr7, Dis3, Dlg3, Dll1, Dmrt2, Dmrta2, Dnajc7, Dnajc9, Dpysl3, Dpysl5, Dusp4, E130114P18Rik, E2f7, Ebf2, Echs1, Eef1e1, Efnb1, Ehbp1, Ehmt2, Eid2, Eif4a1, Elavl2,
Elovl2, Elovl5, Elp1, Emcn, Emx2, Enah, Eno3, Eomes, Epha4, Ezh2, Fabp7, Fam216a, Fam98b, Fasn, Fat1, Fbl, Fbn2, Fbxo11, Fezf2, Fga, Fgf13, Fgfr3, Fkbp3, Flrt3, Fmnl2,
Fnbp1l, Fndc3c1, Foxc1, Foxc2, Foxg1, Foxm1, Frzb, Fscn1, Fstl1, Fus, Fxyd6, Fzd2, Gas1, Gcsh, Gemin4, Gja1, Gjc1, Gm11847, Gm14419, Gm17748, Gm2710, Gm2897, Gm3373, Gm4076, Gm5643,
Gm8096, Gm9790, Gmnn, Gmps, Golm1, Gorasp2, Got1, Gpc1, Gpm6a, Gpm6b, Gpx8, Gsta4, Gtpbp4, H1f0, H1f10, Hacd1, Hapstr2, Hat1, Hes6, Hirip3, Hmga2, Hmgcs1, Hmgn1, Hmgn2-ps1, Hmgn3,
Hnrnpa0, Hnrnpa3, Hnrnpdl, Hnrnph3, Hnrnpll, Hoxc10, Hsd17b12, Hspd1, Id4, Idh1, Idi1, Ift74, Igf2bp2, Igfbp2, Igfbp5, Ina, Ipo4, Irs1, Islr, Itm2a, Jpt2, Kctd15, Kdm2b, Khdrbs3, Kpnb1,
Laptm4b, Larp7, Ldha, Ldhb, Lhx2, Lig1, Lipt2, Lix1l, LOC100504837, Lpar6, Lrrc40, Lsm3, Lsm5, Lyar, Fez1, Macroh2a1, Mageh1, Magoh, Maob, Map2k6, Map7d1, Marcksl1, Mcm4, Mcm5, Mcm6,
Mcm7, Meis2, Melk, Meox1, Mest, Mettl9, Mex3b, Mex3d, Mfap4, Mir100hg, Mir9-2hg, Mllt1, Mmachc, Mmgt1, Pfn2, Mpped2, Mrpl12, Mrps22, Msh6, Mtap, Mtch1, Nap1l1, Nckap1, Ndn, Nedd4,
Neurod1, Neurod6, Neurog2, Nfib, Nid2, Nipsnap1, Nme2, Nnat, Notch3, Npdc1, Npm1, Nr2e1, Nr2f1, Nrarp, Nrep, Nudc, Id3, Oxct1, Pantr1, Pard6g, Parva, Pax1, Pbk, Pcbp4, Pcdh19,
Pcna, Pcolce, Pcp4, Pdgfc, Pdlim4, Pea15a, Pfdn4, Pgam1, Pgam5, Pgk1, Phc2, Phlda1, Phldb2, Phpt1, Pik3r3, Pimreg, Pkia, Pkm, Plch1, Plod2, Plpp3, Pno1, Podxl2, Pold2, Pole,
Rpa2, Polr2b, Rbp4, Polr2m, Pop4, Pou3f3, Ppic, Ppid, Ppp4r1, Prim1, Prmt1, Prmt5, Prom1, Psat1, Ptbp2, Ptprf, Pwwp3a, R3hcc1, Rad51ap1, Ramp2, Rbm20, Rbmxl1, Rbp1, Rcc2, Rcor2,
Rfc3, Rfc4, Rgma, Rhoq, Rmst, Rnd2, Rnd3, Rnu7, Rpa1, Rpa3, Rps6ka6, Rrn3, Rrs1, Rsl1d1, Rtl6, Rtl8a, Rtn1, Ruvbl1, Ruvbl2, S1pr3, Sall1, Sall2, Sbk1, Scara3, Scd2,
Selenoh, Selenon, Serpine2, Sfrp1, Sfrp2, Sh3gl3, Skp2, Slc25a23, Slc25a4, Slc39a10, Smarcd3, Smim48, Smo, Smyd2, Snhg6, Snrpa1, Snrpd1, Acat2, Sox11, Sox2, Sox3, Sparcl1, Spats2, Spin1, Spsb4,
Sptan1, Sqle, Srsf3, Srsf7, Ssrp1, Stmn2, Suclg2, Syncrip, Syt11, T, Tacc2, Tanc1, Tbl1x, Tcf4, Tead2, Tenm4, Tfdp1, Tipin, Tmeff1, Tmem126a, Tmem132a, Tmem98, Tnfaip1, Tnfrsf19, Tomm40,
Tox3, Tpi1, Trim28, Trim32, Tsen15, Tsen34, Tshz1, Tspan13, Tspan3, Tspan6, Ttc8, Ttr, Ttyh1, Tubb2a-ps2, Tubb2b, Tubb3, Ube2d1, Ube2e1, Ubtd2, Uchl1, Uhrf1, Uncx, Vegfb, Vegfc, Vim,
Wasf1, Wdr11, Wtip, Rad51, Zbtb18, Zc4h2, Zcchc18, Zcchc3, Zfp326, Zfp362, Zfp36l1, Zfp41, Zfp422, Zfp423, Zfp462, Zfp521, Zfp532, Zfp647, Zfta, Zic1, Zic3, Zik1

Down-regulated or lower (153):
A930006K02Rik, Adrb2, AI467606, Alox5ap, Ank, Apoe, Arhgdib, Arl4a, Arrb1, Atosb, Bsdc1, Btk, C1qa, C1qb, C1qc, Capn3, Ccl9, Cdc25b, Cdc42ep3, Chac2, Chrna7, Clec10a, Clec1b, Cln5, Csf1r,
Ctla2a, Ctla2b, Ctse, Ctss, Cyb5a, Dapp1, Dedd2, Dennd2c, E2f2, Ermap, F13a1, Fam220a, Fam241a, Fars2, Fbxo30, Fcer1g, Fcgr3, Fcho2, Fcrl2, Fermt3, Fyb1, Gadd45a, Gdpd3, Gfi1b, Ghitm,
Gkn2, Glt28d2, Gm16867, Gp1ba, Gp1bb, Gp5, Gp9, Gvin1, H1f2, Hacd4, Hck, Hcls1, Hesx1, Hexim1, Higd1c, Ifi27l2a, Ifitm3, Ifna1, Irgm2, Itga2b, Itgam, Itgb2, Itgb3, Klf6, Lgals3,
Lgals9, Lst1, Lyz1, Lyz2, Mafg, Malat1, Marchf8, Mkrn1, Mpeg1, Mpo, Mrc1, Ms4a6b, Ms4a6c, Ms4a6d, Myl9, Ndrg2, Neat1, Ninl, Nrgn, Nrros, Oasl2, P2rx1, P2ry6, Pabir2, Pah,
Pf4, Pheta2, Plaat3, Plac8, Plek, Pnpo, Ppbp, Prdx2, Prokr1, Ptbp3, Rbm38, Redrum, Rgs18, Rnf11, Rsad2, Sash3, Selenop, Sertad2, Spp1, Slc18a2, Slc20a1, Slc22a23, Slc25a37, Slc25a51, Slc48a1,
Smim3, Specc1, Srgn, Stab1, Stx2, Tal1, Tbcel, Tcp11l2, Thbs1, Tmem40, Tor4a, Lcp1, Treml1, Treml4, Trim13, Tspo2, Tubb1, Tyrobp, Ubp1, Unkl, Vwf, Was, Wdr26, Yod1, Ypel3,
Ypel4, Zfp652, Zrsr2-ps1
